BF-94-CQ58_0.1uM
Homo sapiens, Harmonizome dataset NIBR DRUG-seq U2OS MoA Box Gene Expression Profiles

Dose=0.1uM, 4-bromo-2-(4-isopropylphenyl)-7-methoxy-1-(2-methoxyethyl)-5-((2-(methylthio)pyridin-3-yl)methyl)-1H-benzo[d]imidazole, Calcium-Sensing Receptor (CaSR) Antagonists;Parathyroid Hormone Secretion Stimulants targeting CASR (Novartis, 24753618)

Link: https://pubchem.ncbi.nlm.nih.gov/compound/24753618
Set type: drug perturbation
Association: gene-drug perturbation associations by differential expression of gene following drug perturbation
Measurement: gene expression by RNA-seq

Increased expression (232):
LGALS3BP, PPIB, COX8A, KRT17, SNRPB, MFAP2, SCAND1, TIMP1, UBE2C, CST3, RPL37A, GAPDH, EIF5AL1, ATOX1, EIF3G, MYL6, PTOV1, AP2S1, RPS15, HSPB1, VPS28, NUDT1, SSR4, RPS5, PCOLCE,
SNRPA, LMNA, CCT7, SLC52A2, LSM7, MDK, CD151, RNASEH1, CDC20, CLPTM1, KRT81, CENPM, SNRPD2, TBCB, HMGA1, UBA1, IMPDH2, CYB5R3, HSD17B10, ROMO1, ADRM1, PIH1D1, CD320, PHPT1, YDJC,
SLC3A2, FXYD5, RPS15A, BCAR1, ASPSCR1, CALR, MZT2A, MVP, ACTN4, BOP1, PPP4C, SEC61A1, PHGDH, RPLP2, CORO1B, CLU, INTS11, PES1, MICOS13, UBB, ARL2, PAFAH1B3, S100A9, PLEC, TNNI3,
LRPAP1, NDUFA11, ACADVL, NDUFA3, RABAC1, PDLIM4, RRP9, ZYX, SNRNP70, SSNA1, MRC2, ANXA2, NAA38, FARSA, NDUFA13, RANGAP1, CCNI, CTSD, CD81, TSPAN4, RPL18, S100A6, PPP1CA, NOC4L, P3H1,
GSDMD, BLVRB, ARF5, UBXN1, DOK7, BRAT1, PLIN3, HSPBP1, TUFM, TPM2, PRAF2, EMP3, MPG, NAPSA, TNFRSF1A, TIMM17B, RPL18A, TAGLN, NT5DC2, IDH3G, TUBA3C, TSPO, CIB1, ATP5F1D, GPC1,
TUBB, COX6B1, DDX56, TMEM9, PYCR1, RNASEK, LPCAT3, GRN, CTU1, THOP1, SEMA4A, PSMC3, IMPDH1, PTDSS2, DDRGK1, FAHD2A, FZR1, EDF1, P4HB, FES, ALG3, NDUFS7, RUVBL1, IL18, SRMS,
PMEPA1, NAPRT, CIB2, NR1H2, KCNN4, ARFGAP2, HYAL2, PRPF8, NDUFB10, SPATC1L, CDT1, MFSD2B, HGS, WDR46, FKBP2, C1QL1, BCKDK, KEAP1, ELOVL1, GUK1, EIF6, PDIA4, RPL28, FAM110A, URM1,
PDZD2, FRG2, TIMM44, TRIM28, EEFSEC, AXL, PLOD1, MVD, RIPOR1, DPM3, OTUB1, ZNF316, MAP1S, TMEM205, RAD9A, NT5C, ARFRP1, SNX8, TECR, A1BG, CCND3, NHP2, FAAP20, AURKAIP1, DISP3,
AAAS, CAPNS1, RHOG, CEP89, ESRRB, HM13, CARD19, C19orf33, NADSYN1, TIMM50, EXOSC4, LOC112694756, PFKP, UBC, MFSD12, MYDGF, DNLZ, CNFN, SDC4, CTU2, KRT8, METRN, MAP7D1, NAT9, MRPL12,
MAPKAPK2, BCL2L12, YIF1A, SYNGR1, CENPB, TRMT61A, SH3PXD2B

Decreased expression (610):
RPS6, GLS2, CLPTM1L, NBEAL1, RPL12, IFNGR1, VIM, RPS8, HERPUD1, EEF1A1, SDHD, TPT1, RPS23, RPS20, MB21D2, PHF10, TMSB15B, COPS9, RPL9, ARPC2, DPH3, DHRS2, UBL4A, LITAF, TPGS2,
EIF4G2, DCLRE1B, PCLAF, TIMM9, RRS1, SMG1, RPS12, CCDC43, YBX3, MAGT1, SRSF9, GTF2A2, RPL27A, CKAP2L, PON2, NPM1, CRLS1, RAB32, GNAS, GCFC2, RPS27A, SRSF3, PCLO, RPL34, EIF1,
NDUFV2, PDCD6IP, RAN, MAGEA4, PHLDB2, ERBIN, HNRNPC, PPP1CC, RAI14, KIF4A, BNIP3L, KIF23, CLNS1A, TSLIG3A, ZXDB, RSL24D1, RILPL2, RPL5, PRDX3, TPD52, YY1, LONP2, OAT, LBR, NCKAP1,
RPS13, RPL23, TYW2, ZPR1, ADAM9, TERF2IP, TARDBP, LAMTOR5, PEBP1, DCTN6, GMFB, SF3A1, GNB1, RPL7, CPSF7, TMSB4X, HDAC2, TOP1, RPS17, TUBB6, ANP32B, EIF3I, ZNF410, ILF2, CYCS,
DNAJC10, RHBDL3, CCNG1, TUBD1, RPS3A, ITGAE, FAABTP, UBE2J1, CBX3, NIPSNAP2, AGPS, ACTG1, HDHD2, RPL10A, ICE1, MAGEA3, CTDP1, TMEM230, CHCHD1, HIKESHI, RPL22, PDZD11, MTPN, UMAD1, UQCRFS1,
COA4, COMMD7, SS18L2, PITRM1, RPS27L, MYCBP2, DNAJC25-GNG10, DYRK3, HERC1, SLC25A5, TPM1, GPBP1, YTHDF3, DYNLL1, MAGEB2, PRPF4, SPTBN1, PLK2, FAM117A, GLRX5, TYMS, ZNF473, KRT10, RAB22A, EXT1,
EDIL3, NDC80, C14orf119, HSPA1B, FBXO7, MAP3K7CL, TMA7, PPP2CB, PIK3R3, NAA20, PPP4R1, PABPC4, LTA4H, MAD2L1, TAF11, VRK2, IWS1, CSDE1, ATP5PF, PSMG2, ADIPOR2, PMPCB, MSANTD3, WNK1, NDUFA1,
MRFAP1, TIFA, ARL6IP1, SMIM20, FSTL1, VLDLR, PTPRA, SEC23IP, IARS2, OSBPL10, SET, OCIAD1, PFN2, LDHB, POLR1A, CMTM8, COPB1, UBQLN2, ADNP2, REV1, CAP1, LDHD, SVBP, KHDRBS3, THAP8,
TMEM219, CENPV, NBR1, STAC, KCNJ3, AMOTL2, METTL4, CDK1, ZNF250, TMPO, LOXL4, NR2C2, INTS10, LIN52, IER3IP1, FBL, C17orf58, GTF3C6, CHMP2B, RPL3, SARAF, ANXA10, PER3, TOMM5, ATP5F1B,
CALM1, PXMP2, HNRNPF, GGA3, C12orf75, YWHAQ, EPB41L4B, PRKCZ, SRSF2, PPP2R1B, BOD1, CDC27, PRAME, PPP6R3, COBL, ADNP, FXR1, NCOR1, TGFBR2, ANXA7, TIA1, BRD7, NUDCD2, CCDC6, GUCD1,
NBDY, PRDX1, TP53BP1, UBE2D1, SUMO2, DCPH1, SAV1, NAP1L1, TCP1, CASP9, VOPP1, RRM2B, IKBIP, DGCR6L, PRKAA1, BLOC1S6, MCUR1, RPL4, SKP1, HEATR6, UBE2D3, EMC8, MBD5, GOLGA4, HINT1,
BCL9L, SDAD1, ALDH9A1, MAGEA12, RHOBTB3, ETFA, GPATCH8, RPS16, GRSF1, DNAJC2, DNAJC9, RRAGC, IDH1, THAP11, USP9X, ATRAID, PHTF1, PTPMT1, MYO5B, HNRNPA2B1, TFAM, MAPK1IP1L, CDK6, TOP2A, ATL3,
IRF2BP2, TMEM98, EDN1, PRMT6, ATP6V1D, DEK, ZNF627, MSL1, ARHGEF39, CTNNA1, UBE2E1, MTREX, HDAC8, DBI, PAQR3, PSMB5, KTN1, LRRC37B, VTA1, ST13, EIF3L, SMIM19, DNAJC30, PDLIM3, TAF7,
DTD2, APOLD1, RHOA, PPIL1, XRCC5, RPL6, LSM14A, ITGAV, TMX1, HOXA10, TOMM7, YBX1, ARL6IP5, ANXA5, NME7, MATR3, CTSC, COTL1, EBPL, NEK7, GIGYF2, RAB8B, TXNDC17, USP15, SOAT1,
CUL3, MRGBP, ZNF644, CYP26B1, SFXN2, CCND2, RNF150, CFH, TPR, FTH1, TMEM126B, DNPEP, RAD17, PSMF1, AKR1B1, RPAP1, CSTF1, ATP5PB, CBX4, NTAN1, RAP1A, MRPS6, SLC38A2, TMED3, KLHL12,
ZDHHC4, KMT2E, SEC61B, HIF1A, S100A10, YTHDF1, CNN3, NDUFS4, SUN3, ARPP19, UBR7, CPOX, BET1, MRPL33, ZBTB42, NEK6, PSAT1, ZFP64, GLCE, PPA1, CCT4, CALM2, RBMS2, RAVER2, BAG2,
EEF1B2, ZDHHC2, DIMT1, CFL2, CDCA8, SMC4, RHOB, PRDM2, PIP4K2A, REPS1, SRFBP1, CHST2, TPST2, TENM2, ZNF22, MEX3D, MTHFD2, SMAD1, YES1, ZNHIT3, GTF3A, TTC3, RAB4A, GOLT1B, PSMA1,
DHRS1, DNAJA2, AIG1, HACD3, CRLF3, MTMR2, TMEM80, TSC22D1, DCAF6, FAM114A1, HNRNPA1, KBTBD4, PPP3CA, PFKM, CHCHD2, MINPP1, TERF2, WDFY3, ANXA3, CTTNBP2NL, RPL23A, CAPN2, MCM3, USP28, RRAS2,
DENND5B, RPL11, TWF1, CEP55, STMN1, SRGAP2C, FBXW9, MFHAS1, ZC3H15, MCCC2, TMEM167A, SND1, DNAJC15, RPGRIP1L, PDCD2, AKAP9, ELOC, PDZD8, JMJD7-PLA2G4B, TMEM8B, TUBA1A, PSMD7, SLC25A3, ITGB1BP1, VPS26A,
EIF3M, MRRF, ASDURF, TXNRD1, EIF2AK1, DENND4A, LSM5, PLIN2, FEN1, MAGEA6, PKIB, CLTC, HNRNPA3, MGAT5, SPRED2, MRPS14, TOMM70, XBP1, CLIP1, ABCD3, EXOC5, TMEM177, ROCK1, LAP3, TUBA1B,
ARMC1, HOXA9, CEP57, RAB5IF, KDM1A, HSPA9, WASHC2A, COLEC11, CEMIP2, SEC13, SYNCRIP, SLC35D2, ZNF175, PPP2R2A, PCBP1, MTRR, TBC1D4, ZNF580, ZNF45, LAPTM4B, ZNF239, ZFAND6, SLFN12, DHRSX, EIF3H,
POLR2K, TBC1D31, BTRC, EMC4, DEPDC1B, MED19, UTP20, HSP90AB1, SRP14, NOAZFP, HENMT1, VMP1, RAD51C, PLPP3, DONSON, DHDDS, P3H2, SUPT4H1, DNAJC14, SLC35D4, KPNA2, ETNK1, MAGEF1, SMCR8, GLRX2,
KHDRBS1, ZNF662, MRPL50, SFTPA2, TDRKH, LSM1, USP30, SLC71A1, CLPX, PPIP5K2, SKA3, MRPS33, RHNO1, GUF1, WDR1, MRE11, PSMB4, SEPTIN11, LACTB, STARD3NL, RNF139, ZNF622, ERH, MRPS35, PCCB,
MED20, RPS24, HUWE1, MOGAT2, C9orf40, GID4, FKBP3, RPF1, BTBD1, TRAM1, PYURF, COPS4, OLA1, ATP6V0C, TMEM263, DRAM1, HERPUD2, RABIF, OSER1, CYB5A, XPO1, SRXN1, TRAK2, SOD1, CYFIP1,
SLC2A10, MELK, PITPNM3, AKR1B10, PPM1D, RDH10, ASF1A, OSTC, CNIH1, TAF9
